# Thymopentin_CHP-212

Organism: Homo sapiens
Source: Harmonizome dataset Tahoe Therapeutics Tahoe 100M Perturbation Atlas
Set type: drug perturbation
Association: gene-drug perturbation associations by differential expression of gene following drug perturbation
Measurement: gene expression by RNA-seq

Thymopentin perturbation in CHP-212 cell line (Tahoe Therapeutics)

Increased expression (100):
FAM13A, HELZ, OGA, MDM2, HIF1A, WAC, LPIN1, SPTBN1, XPO1, NAMPT, UBA6, NPEPPS, UBR5, TNKS, EEF1A1, HMGB2, GBE1, TOP2A, TENT5A, KDM3A, DSCAM, MLLT10, ERRFI1, SRP54, PTK2,
SPAG9, RAD21, ZNF292, CDC27, MEF2A, MARCHF6, ESYT2, MXI1, DST, CKAP5, PPP6R3, GOLGA4, GPCPD1, PJA2, UBE2O, SETD5, KMT2E, AUH, AFDN, MARK3, CHD1, PHKB, PELI1, CASC3, HOOK2,
USP9Y, WDR49, TNRC6B, SNX13, SOS1, PFKFB4, ITPRID2, GARS1, FNDC3B, FNBP1, NAA35, NCKAP1, RNF145, TAF1D, ZNF451, P4HA1, ARRDC3, CTDSPL2, SUCO, TM9SF3, CENPF, WDR45B, PREPL, TRPC4AP, FXR1,
TOP2B, USPL1, ARHGEF12, NEK7, PPME1, CEP95, SSBP2, PPP1R15B, SMG7, UBQLN1, USP12, YEATS2, CCNT2, AP2B1, PICALM, UBA2, SSBP3, AKAP10, RFX7, PPP2R2A, ANXA2, STAM, TLK2, PAPOLA, YTHDC1

Decreased expression (100):
IGF2, LSAMP, GAPDH, NRG1, NALF1, DDX1, VCL, EXT1, RPS6, RPL23, ACTG1, RBMS3, COL1A1, PTPRD, VIM, FMN1, THSD4, BPTF, RPL35A, BCAS3, PTMA, CRH, PRKCA, TPT1, RPLP1,
ZSWIM6, TMSB10, RPL19, CPED1, LRFN5, PABPC1, SLIT2, PLAT, RPS3, ZBTB20, COL4A5, EGR1, CADM2, SMARCC1, RPL34, PTPRK, RPS24, ZNF804A, RPL37A, FTL, RPS19, FRMD4A, KLHL13, NREP, SYT1,
LPP, MAPK10, GREM2, TLE4, DCAF7, TPM4, ST6GALNAC3, HSP90B1, DNM3, RPS12, SLC38A2, PACS1, RPL26, RNF213, LINGO2, SOX4, RPL36, BMPR2, RPS23, TOMM20, ATRX, RPL32, IMMP2L, IER3, RPL11,
UNC5C, BICD1, RPS8, ANTXR1, TPM1, RPS14, RACK1, DNAH14, RAD51B, RPL7A, HSP90AA1, RPL31, NPAS2, IGFBP3, TPST1, TCF7L2, B2M, CUX1, RPL12, RAB7A, RPS11, GLCCI1, ARID1B, CALD1, PDZRN3
